Organism: Homo sapiens
Source: Harmonizome dataset LINCS L1000 CMAP Chemical Perturbation Consensus Signatures
Set type: small molecule perturbation
Association: gene-small molecule associations by differential expression of gene following small molecule perturbation
Measurement: gene expression by L1000 assay

Increased expression (3):
CSNK2B BDKRB1 RPL37A

Decreased expression (12):
- TBL1XR1 (TBL1X/Y related 1)
- SUV39H1 (SUV39H1 histone lysine methyltransferase)
- RASSF2 (Ras association domain family member 2)
- SOX2 (SRY-box transcription factor 2)
- PRRC2B (proline rich coiled-coil 2B)
- GNA11 (G protein subunit alpha 11)
- KAT6A (lysine acetyltransferase 6A)
- REV3L (REV3 like, DNA directed polymerase zeta catalytic subunit)
- TSPAN14 (tetraspanin 14)
- BTBD3 (BTB domain containing 3)
- DPP8 (dipeptidyl peptidase 8)
- MECP2 (methyl-CpG binding protein 2)

Set: plumbagin
A naphthoquinone that is 1,4-naphthoquinone in which the hydrogens at positions 2 and 5 are substituted by methyl and hydroxy groups, respectively. (Chemical Entities of Biological Interest Ontology, CHEBI_8273)
